CPC008 A549 6H-vu0418934-2-10.0
Homo sapiens, Enrichr library LINCS L1000 Chem Pert

Set type: genes differentially expressed after treatment with a drug or compound
Resource: https://clue.io/

Up-regulated or higher (94):
ADSS2, DKFZP434A062, UTP25, PCLAF, LGI1, EIF3M, ASRGL1, CHRNA9, C5, BTF3P11, NTRK2, GRN, ERG, HBS1L, CEP76, GADD45B, TCP11L1, ZNF83, PLS1, PAX4, CCDC81, SLC27A3, LIMS1, GPATCH1, NUP42,
PROM1, MTMR7, TOX4, FBXL12, APC2, RNH1, NPHP4, CDC25B, SLC5A6, BRAP, DPYSL4, PPARG, ENTREP3, ABCA4, PLCE1, CCNB2, GTF2H3, GHR, COL4A3, CERS4, WASHC3, APOOL, CPD, GP6, ADCY2,
FOXG1, PSMB8, COLGALT2, ARFGEF1, AP3D1, PRCP, ATXN10, NOS3, BMAL1, ANO10, DLEC1, BIRC2, CEP170, CYP2W1, NR4A3, ZNF821, TMEM156, ERAL1, CA4, FLJ42627, STIMATE, ALDOB, CETN1, ATP2B1, ADH5,
C11orf71, GRIK1, TANK, HS3ST3A1, TLCD3A, ACVR1, NOX4, UBE2C, GYPA, JMJD7, TERF2IP, NPRL3, TRIM13, IFT122, C19orf53, AP2S1, MBNL2, BTBD3, NKAPD1

Down-regulated or lower (54):
- EGFR (epidermal growth factor receptor)
- ASXL2 (ASXL transcriptional regulator 2)
- ACTL8 (actin like 8)
- OXCT1 (3-oxoacid CoA-transferase 1)
- AMPD2 (adenosine monophosphate deaminase 2)
- ABCE1 (ATP binding cassette subfamily E member 1)
- XBP1 (X-box binding protein 1)
- BIN3-IT1 (BIN3 intronic transcript 1)
- DAXX (death domain associated protein)
- STAT5B (signal transducer and activator of transcription 5B)
- LPGAT1 (lysophosphatidylglycerol acyltransferase 1)
- AP1S1 (adaptor related protein complex 1 subunit sigma 1)
- HSPA13 (heat shock protein family A (Hsp70) member 13)
- AGRN (agrin)
- CD86 (CD86 molecule)
- CNNM3 (cyclin and CBS domain divalent metal cation transport mediator 3)
- FAM149B1 (family with sequence similarity 149 member B1)
- MAP3K12 (mitogen-activated protein kinase kinase kinase 12)
- GRIN1 (glutamate ionotropic receptor NMDA type subunit 1)
- CDC42 (cell division cycle 42)
- CACNA1I (calcium voltage-gated channel subunit alpha1 I)
- CCND3 (cyclin D3)
- KLK13 (kallikrein related peptidase 13)
- FERMT2 (FERM domain containing kindlin 2)
- ALPG (alkaline phosphatase, germ cell)
- HNRNPH2 (heterogeneous nuclear ribonucleoprotein H2)
- ITGB5 (integrin subunit beta 5)
- CALCRL (calcitonin receptor like receptor)
- STK38 (serine/threonine kinase 38)
- NPR2 (natriuretic peptide receptor 2)
- ADI1 (acireductone dioxygenase 1)
- INPP1 (inositol polyphosphate-1-phosphatase)
- TFDP1 (transcription factor Dp-1)
- GCAT (glycine C-acetyltransferase)
- FBXW10B (F-box and WD repeat domain containing 10B)
- KLK8 (kallikrein related peptidase 8)
- FEZ2 (fasciculation and elongation protein zeta 2)
- CFTR (CF transmembrane conductance regulator)
- CCDC33 (coiled-coil domain containing 33)
- EID1 (EP300 interacting inhibitor of differentiation 1)
- ATP5MJ (ATP synthase membrane subunit j)
- AMPD1 (adenosine monophosphate deaminase 1)
- ITIH4 (inter-alpha-trypsin inhibitor heavy chain 4)
- PGRMC1 (progesterone receptor membrane component 1)
- BAMBI (BMP and activin membrane bound inhibitor)
- DNASE1L1 (deoxyribonuclease 1 like 1)
- CLN3 (CLN3 lysosomal/endosomal transmembrane protein, battenin)
- SEC61A2 (SEC61 translocon subunit alpha 2)
- CLPTM1 (CLPTM1 regulator of GABA type A receptor forward trafficking)
- PLEKHH3 (pleckstrin homology, MyTH4 and FERM domain containing H3)
- KCNK7 (potassium two pore domain channel subfamily K member 7)
- LYRM9 (LYR motif containing 9)
- GFI1B (growth factor independent 1B transcriptional repressor)
- GOLPH3 (golgi phosphoprotein 3)
